Gene set: CPC017 MCF7 24H-dioxybenzone-10.0
Species: Homo sapiens
Database: Enrichr library LINCS L1000 Chem Pert
Set type: genes differentially expressed after treatment with a drug or compound
Resource: https://clue.io/

Up-regulated or higher (8):
- TMEM109 (transmembrane protein 109)
- KRIT1 (KRIT1 ankyrin repeat containing)
- TGM1 (transglutaminase 1)
- BRD3OS (BRD3 opposite strand)
- MARS1 (methionyl-tRNA synthetase 1)
- FAM131B (family with sequence similarity 131 member B)
- ENDOU (endonuclease, poly(U) specific)
- APOE (apolipoprotein E)

Down-regulated or lower (12):
- ADSL (adenylosuccinate lyase)
- AK2 (adenylate kinase 2)
- BLK (BLK proto-oncogene, Src family tyrosine kinase)
- C1orf54 (chromosome 1 open reading frame 54)
- CASP10 (caspase 10)
- CDC27 (cell division cycle 27)
- CIB2 (calcium and integrin binding family member 2)
- CLN5 (CLN5 lysosomal BMP synthase)
- FKBP1A (FKBP prolyl isomerase 1A)
- GPATCH8 (G-patch domain containing 8)
- HADHA (hydroxyacyl-CoA dehydrogenase trifunctional multienzyme complex subunit alpha)
- PPP2R5D (protein phosphatase 2 regulatory subunit B'delta)
